Experiment: EHF KD CALU3 HUMAN GSE63397 RNASEQ DOWN
Species: Homo sapiens
Database: ChEA3 benchmark signatures
Content: genes that go down after a single transcription factor is knocked out, knocked down or overexpressed (GEO study)

Genes (207):
AGR2 P4HB MAP7D1 GSTP1 ACTN4 CD24 VARS1 EEF1A1 SSR2 FEZF2 CYC1 CLTB KRT19 MVP CDKN1A SLC1A5 TMEM184A CMTM4 HSPA5 CCN1 KRT5 ANXA3 NRSN1 GNAI2 PLAU
MIEN1 VIM PLCG2 CACYBP TUBB4B TMEM238 PPDPF YTHDF1 GUK1 TAGLN2 EEF1G LGALS1 MT-ND6 KRT7 STARD3 HSP90B1 LSR TAF10 UPP1 SDF2L1 MT-CO3 ALDOA KRT6A RPL37A GFUS
MBTPS1 PFN1 LAMB3 SQSTM1 PCSK1N MZT2B CRELD2 OS9 TUBG1 HM13 ITGB1 GPAA1 CNN2 HMGN2 EEF1D SENP2 M6PR MROH6 ATP5F1B MT-ND4 MTRNR2L12 TPI1 NUCB1 CDKN2A RPL18A
TGM2 RAB1A EIF4G1 CTSH BAIAP2 SUMF2 STT3B RPL18 GDF15 EIF5A LAMA5 SEMA7A MTRNR2L6 HLA-A EZR PSMD2 PKM ANKRD30BL ATP6V0C SEC61A1 MAGED1 POLR2E LCN2 SPNS2 NME2
PRSS22 PUF60 MTRNR2L8 CHPF MTRNR2L11 FXYD5 PLEC MLF2 HMGA1 MANF MT-ND5 KIF1A LYPLA2 RPL13A MT-CO2 DHRS3 RAB1B RPS2 KRT8 SND1 MVD CYBA CTSD GARS1 NOP53
WBP2 ENO1 EIF4EBP1 NDUFC2 PDIA4 COPG1 FKBP8 SUN1 TPM2 TACSTD2 RMRP PPP1CA ZYX IGFBP7 PPIA ACTB SCAND1 LDHB DRAP1 MT-CYB CXCL5 EEF2 CCT7 MAFK HYOU1
PSMC4 BCAP31 SPINT2 SLC52A2 ATP2A2 FA2H PAK4 CITED4 PFKFB3 MT-ND1 ADRM1 PGPEP1 CHCHD2 OAZ1 G6PD PHLDA2 MRPS12 RASSF7 EEF1A2 PHB1 PLLP MTRNR2L1 CD63 CD44 SNRPB
DBN1 EIF3CL ZDHHC7 GRN FDFT1 CSTB MISP ACTG1 SOX4 COX8A LGALS3BP RBM42 MT-ND3 PRSS8 TUBB3 CAPNS1 PREB ACTN1 S100A9 AREG PPIB VDAC1 SLC16A3 KRT17 GAPDH
SLC25A5 BCL2L1 KRT18 SSR4 SLC2A1 ZFHX3 COX6A1
